# OB-46-IM27_1uM

Organism: Homo sapiens
Source: Harmonizome dataset NIBR DRUG-seq U2OS MoA Box Gene Expression Profiles
Set type: drug perturbation
Association: gene-drug perturbation associations by differential expression of gene following drug perturbation
Measurement: gene expression by RNA-seq

Dose=1uM, N-[2-[[3-[2-(3-chloroanilino)pyrimidin-4-yl]pyridin-2-yl]amino]ethyl]acetamide (Novartis, 24986839)

Increased expression (5):
BLVRB, MVP, LGALS1, DCAF7, FBXW5

Decreased expression (1):
- TMEM59 (transmembrane protein 59)

Link: https://pubchem.ncbi.nlm.nih.gov/compound/24986839
